Gene set: SA-86418
Species: Homo sapiens
Database: Enrichr library LINCS L1000 Chem Pert Consensus Sigs
Set type: genes differentially expressed after treatment with a drug or compound
Resource: https://maayanlab.cloud/sigcom-lincs/#/Download

Up-regulated or higher (246):
ACKR3, ACTN4, ADAMTS1, ADAMTS5, ADGRG2, ADI1, AK4, ALCAM, ALDH3A1, AMIGO2, APBB2, APOBEC3B, AQP3, ARF3, ARMCX5, ASAH1, ATF1, ATP6V1B1, AUTS2, BCAT1, BNC2, BTK, CACNA2D3, CALML5, CALR,
CAPN15, CARHSP1, CCNE2, CD200, CD34, CD74, CDC20, CDC42BPB, CDK4, CDKN2A, CDKN3, CEP57, CHD9, CHEK1, CLIC4, CLPX, CLU, CNIH3, COL10A1, COMT, CPA1, CPPED1, CRIP1, CRIP2, CSRP2,
CST1, CXCL11, CXCL12, CXCL14, CXCL5, CYP7A1, DAAM1, DACT1, DCK, DCPH1, DEPTOR, DHRS2, DIO2, DLK1, DOK5, ECT2, EEF1D, EFNB2, EGR3, EHD4, EMX2, ENC1, ENO1, ENPP1, EPYC,
ERF, EVI2A, FLG, FNDC3B, FOSL2, FRAT2, FRY, G3BP1, GALNT3, GATM, GBP1, GCH1, GGH, GLDC, GLI2, GOLIM4, GPX7, GREM1, HDGFL3, HMMR, HNRNPH2, HOPX, HSD11B1, ICAM2, ID4,
INSIG1, INSM1, INTS6, IRF1, ISLR, ITGAV, JUP, KANK1, KDM5D, KHDRBS3, KIT, KLK7, KLK8, KRT10, KRT23, KRT7, L1TD1, LAMP2, LAMP5, LDOC1, LGR5, LIF, LIN28A, LMNB1, LMO2,
LMO4, LRIG1, LYPD1, MAGOHB, MAGT1, MAP7, MARCKSL1, MCTS1, ME3, MRPL3, MS4A4A, MSLN, MT1F, MT1X, MUC16, MYCN, NANOG, NCF4, NEDD4, NFKB2, NID2, NMI, NNMT, NR1D2, NR4A1,
NRIP1, NXT2, OBSL1, PARP2, PAX6, PBK, PCK1, PCSK1, PDZD2, PDZRN3, PGLS, PIK3R1, PLBD1, PLK1, PLS3, PLSCR4, PLXNC1, PMM2, PODXL, POF1B, PPP1R14B, PRDX2, PRKCI, PRR5, PRR5L,
PSMD10, PTCH1, PTER, PTX3, PXDN, QKI, QPRT, RAB33A, RAD23B, RAD51AP1, RAP1GAP2, RASSF2, RBP1, REG3A, RHOB, RMND1, RNASE6, RNF167, RPL36, RPP40, RPS27L, RPS4Y1, S100A12, S100A7, S100A9,
S100P, SCG5, SEMA4C, SERPINH1, SERPINI1, SF3A2, SFRP1, SHMT2, SIK1, SLC25A6, SORL1, SPC25, SRGN, SRPX2, SST, STAG2, STK38L, STX1A, STXBP2, STXBP3, TCTA, THBD, THY1, TIMM9, TM4SF1,
TNFAIP6, TNFSF4, TNIP1, TOP2A, TOX3, TPM4, TSPAN12, TSPAN6, TSPAN8, TTC28, TUFT1, TXNDC9, TYRP1, UBE2A, VCAM1, VLDLR, WDR37, WT1, ZBTB38, ZMIZ1, ZNF93

Down-regulated or lower (244):
ID1, AKR1C3, RGS10, ALDH1A3, WFDC1, ARPP19, OLFM1, RNF141, ABHD2, TMEM131, MAPKAPK3, TALDO1, CAV1, NBPF10, ALDH1A1, DMXL2, CNOT6, RHOF, CDA, GDF15, TSPAN7, SORD, IGF2BP3, GNAL, FAM234B,
PALLD, AXL, CPS1, EPCAM, CAV2, MYH10, FUCA1, SPINK4, TMPRSS2, GSTM3, MYBPC1, FAXDC2, SORBS2, A2M, GCNT3, AKR1C1, SPP2, TGM2, MYH11, SNX10, HACD3, TNFRSF21, CD44, PSG5, CAPN2,
RNF10, TMC5, DGKA, MPZL2, C4BPA, HACD1, ZBTB18, MAPRE2, ANXA1, ADH1B, PLAAT4, GLUL, RPA3, GOT2, RGCC, LDHA, ADCY1, B4GALT5, CPOX, SLC39A6, LAMB1, COG7, SEC14L1, PLAC8, LYST,
CYP1B1, FXYD1, RBM26, DES, SERTAD2, PLEK2, NR2F2, ABCC1, POSTN, CYP3A5, ATP1A2, ALDH1A2, MXI1, EIF5B, RETREG1, SLC16A1, ACTA2, HMG20B, PRKCD, LGALS3, LUM, FBXW2, AKR1C2, CEACAM1, PRKAR2B,
DIXDC1, CDCA4, FNBP1, GNAI1, CDS1, SFTPB, SLPI, NBEA, NFATC3, DHRS9, ASRGL1, PCLO, PGD, ADAM9, MAOB, EIF4G1, DKK1, TUBB2A, AOC3, COL4A3, FOXC1, TIMP3, BPGM, ITGAE, EYA1,
POLR2J2, BCAS1, HSPA5, AZGP1, PBX3, IL27RA, STEAP3, FHL1, AOC1, SULT1A1, JAG1, CES1, EPN2, CEACAM6, SH3BGR, UBB, TPM2, GSTP1, FCGBP, ZNHIT1, SELP, ZDHHC4, ARL4A, CYBRD1, TPP1,
GCLC, CTSG, PRPF4, OPN3, PCOLCE, PEG10, NELL2, RAB11FIP1, GOLM1, P2RX5, EPB41L3, ABCC3, CTSZ, EIF2AK1, MYOF, ABCD3, ALDH5A1, MAOA, CLDN4, STAC, LMOD1, TRIP6, COG2, GPRC5A, GDE1,
TGFA, IGFBP6, NAMPT, ITPRID2, SLC35D1, DHRS3, IRS2, TSPAN1, ALOX5, TFAP2A, MAPT, STK39, FTH1, AHNAK, CHMP4A, NEBL, MTCL1, STOM, ABCF1, CD3D, ABHD3, SFXN1, TAL1, CDH1, AKR1B10,
MALL, ROBO1, C5, ZCCHC2, ITPR1, SPEN, MT1E, TIMP1, EFHD1, FBLN1, CKB, SCGB1A1, GABRP, OSR2, LGALS3BP, BEX1, SERPINA3, ANG, PDE9A, CUX1, AKR1B1, OLFM4, ELOVL2, DNMT1, TRRAP,
KRT19, CD1B, MARCO, AHCYL2, COPS6, CRABP2, SEC24B, AEBP1, EMP1, FKBP1B, TMCC2, ADAM22, KLHDC10, FIS1, STX3, SERPINB9, SNAP25, SIRT3, PRSS8
